Organism: Homo sapiens
Source: Enrichr library LINCS L1000 Chem Pert
Set type: genes differentially expressed after treatment with a drug or compound
Resource: https://clue.io/

Up-regulated or higher (45):
- AASS (aminoadipate-semialdehyde synthase)
- ADH5 (alcohol dehydrogenase 5 (class III), chi polypeptide)
- AKAP8 (A-kinase anchoring protein 8)
- ANKRD12 (ankyrin repeat domain 12)
- AP1M2 (adaptor related protein complex 1 subunit mu 2)
- APIP (APAF1 interacting protein)
- APOE (apolipoprotein E)
- ASMTL (acetylserotonin O-methyltransferase like)
- ASRGL1 (asparaginase and isoaspartyl peptidase 1)
- BIRC2 (baculoviral IAP repeat containing 2)
- BNC2 (basonuclin zinc finger protein 2)
- CAT (catalase)
- CCDC144A (coiled-coil domain containing 144A)
- CCDC25 (coiled-coil domain containing 25)
- CCND1 (cyclin D1)
- CD81 (CD81 molecule)
- CDC14A (cell division cycle 14A)
- CDC40 (cell division cycle 40)
- CDC45 (cell division cycle 45)
- CDHR1 (cadherin related family member 1)
- CDX1 (caudal type homeobox 1)
- CLN3 (CLN3 lysosomal/endosomal transmembrane protein, battenin)
- COQ8A (coenzyme Q8A)
- CRTC3 (CREB regulated transcription coactivator 3)
- CRY2 (cryptochrome circadian regulator 2)
- EDEM3 (ER degradation enhancing alpha-mannosidase like protein 3)
- ERLIN1 (ER lipid raft associated 1)
- FBXO9 (F-box protein 9)
- FDFT1 (farnesyl-diphosphate farnesyltransferase 1)
- GRID2 (glutamate ionotropic receptor delta type subunit 2)
- GTF2H3 (general transcription factor IIH subunit 3)
- HAUS5 (HAUS augmin like complex subunit 5)
- HEBP1 (heme binding protein 1)
- HLTF (helicase like transcription factor)
- ID3 (inhibitor of DNA binding 3)
- MELK (maternal embryonic leucine zipper kinase)
- MPIG6B (megakaryocyte and platelet inhibitory receptor G6b)
- MVB12B (multivesicular body subunit 12B)
- PKP3 (plakophilin 3)
- PTGDR (prostaglandin D2 receptor)
- PTK2B (protein tyrosine kinase 2 beta)
- SNCA (synuclein alpha)
- STX1A (syntaxin 1A)
- TCERG1 (transcription elongation regulator 1)
- VWA7 (von Willebrand factor A domain containing 7)

Down-regulated or lower (19):
AMOT, DUSP7, ADAMTS2, CENPC, POP4, GYG2, EML3, PYY, CUL3, ANO10, IQGAP1, COPB2, IL16, BZW1, ACHE, SOX11, RTL8C, CR2, XBP1

Set: CPC006 SW948 6H-le 135-20.0
